Enasidenib
Homo sapiens, Enrichr library LINCS L1000 Chem Pert Consensus Sigs

Set type: genes differentially expressed after treatment with a drug or compound
Resource: https://maayanlab.cloud/sigcom-lincs/#/Download

Up-regulated or higher (246):
GRHPR, RPL36, NDRG1, TCF21, NFATC3, PRKDC, ACTN1, ARMCX6, S100A8, PKP2, PTGDS, PTOV1, CA12, TFF2, SNX7, MUC5B, PCNA, CXCL11, GPM6A, CAPG, SCGB1D2, LY6E, BNIP3L, EIF3E, CHI3L1,
MT1H, MT1X, E2F2, FABP1, GRB14, UBE3C, CRKL, MME, FERMT2, KRT20, G0S2, TKTL1, HBB, IGFBP2, IGFBP5, FAM107A, CEBPB, VRK3, ARMCX2, ESD, SLC2A5, ARG1, PTTG1IP, ERAP2, STX3,
PRAME, GCNT3, GRWD1, GALT, MMP9, OLFM1, TIMM9, ZNF274, GNA11, HDAC1, TRIB2, AGT, NDUFA3, ADM, MGLL, DPP8, MELK, TNFSF10, AQP1, TREM1, AKR1C3, DNM1L, GCNT1, DDX10, ST3GAL5,
F2RL1, DYNLT3, RAB22A, CAPRIN2, JAKMIP2, AK4, GLDC, PDE8B, ITM2C, IPO5, GMDS, GMFB, MCUR1, SLN, NPM3, TCN1, ARHGEF10, DENND5A, BZW2, MARCKSL1, NR3C1, ASCL1, TYROBP, VNN1, SCGB2A1,
ADGRG6, CFDP1, CA9, PRSS21, RBP1, ANXA10, PNMA2, MYRF, FPGS, ERGIC3, COMMD10, SERPINB5, GYG2, CCK, C2CD2, EFNB2, PIGB, AMIGO2, UTP14A, GSTO1, HSD17B2, MT1F, DMAC2, ZW10, CCT5,
LYRM4, SLC39A6, ENPP1, SIRPA, FABP4, SEC14L1, LBP, PCSK1, PPP1R3C, LIG1, LMO3, PODXL, FCER1G, VDAC1, CAPN3, EPS8L2, PLEKHB1, CASP10, C1QB, SHB, PPA1, SMIM7, MYBL2, GALNT3, MSN,
BPI, MBOAT7, PPP1R1A, RHOBTB3, APOD, TSPAN8, LPAR6, TPM4, AGR2, MXRA7, LYZ, CHN1, WASF3, NNMT, CHGB, NPDC1, PLAUR, BICD1, PSMF1, SGCB, ORM1, AHSP, EIF2S3, CA2, ITGA6,
NKX2-2, TFF1, FAM162A, C1QA, MT1G, RANBP1, TSPAN13, CCND1, APLNR, TSPAN1, FBP1, HOXA10, PLAAT3, CAMK2N1, TBCB, SPINK2, SUMO3, CGRRF1, DMAC2L, LY6H, ABLIM1, ME2, SNX5, ID4, MXI1,
CEACAM1, ENC1, GSTA1, SELENOP, IFIT2, SCGB2A2, KDM5A, AQP4, ENO2, FXYD6, IFITM1, BEX1, TRPA1, USP18, FCGR3B, IFI27, HOOK2, CFD, JARID2, SNRPD2, STAR, NAE1, FBL, SEH1L, AKR1B10,
HK2, TFF3, CD40, PAPSS2, ZFYVE16, DAXX, UGT2B17, RNASET2, LGALS4, CD72, TCFL5, CPVL, RCBTB2, SLC35F2, BCL2A1, EPHA4, CHIT1, LAP3, MRGBP, DNAJA3, TDP2

Down-regulated or lower (244):
ACOT9, ACVR1, ADGRE5, ADIRF, AHNAK, AKT3, ALDH3A1, ALDH3A2, ALOX5, ANK3, ANKRD10, ANPEP, APOBEC3B, APOLD1, AQP3, ARHGEF3, ARHGEF4, ARL6IP5, ASPN, ATF3, ATXN1, BAD, BAG3, BIK, BSG,
BTG1, BTG2, CASP3, CCL2, CCN1, CCN2, CCN3, CD27, CD46, CD52, CD55, CD74, CD9, CDKN1B, CELF2, CEP68, CHIC2, CHP1, CHST2, CIAO3, CITED2, CKB, CLU, COBLL1, COCH,
COL6A1, CPM, CRABP2, CRELD2, CRIP1, CSF2RB, CSK, CXCL1, CXCL2, CXCL3, CYP1B1, CYTIP, DACT1, DCLK1, DCN, DCUN1D4, DENND2D, DEPP1, DEPTOR, DHCR24, DLC1, DNAJC6, DUSP1, DUSP2, EAPP,
EGFL6, EIF5, ELOVL5, EMP2, EPS8, ERVMER34-1, ETS2, FAM117A, FAR2, FBLN1, FGF13, FRMD4B, FRY, FST, FZD1, GADD45A, GADD45G, GATA2, GEM, GNAI1, GNG11, GOLT1B, GPC3, GUCY1A1, HCLS1,
HECA, HERPUD1, HEY1, HLA-DQA1, HLA-E, HMGCS1, HPSE, HSPA2, HTATIP2, IDH2, IDI1, IFT27, IL1R1, IL27RA, IL6R, IL7R, INSIG1, IPO13, IRAK3, IRF4, ISCA1, JPT1, JPT2, KCNJ2, KCNS3,
KIAA0753, KLF4, LCN2, LDLR, LEF1, LEPR, MAB21L1, MAF, MAL, MAOA, MAPK9, MCOLN1, MEIS2, MGP, MINDY1, MMP11, MOK, MSLN, MSMO1, MYH10, NDUFA6, NFE2L2, NID1, NID2, NMU,
NOX4, NREP, NT5DC2, NUSAP1, P4HTM, PCP4, PDGFC, PDK4, PDZRN3, PEG10, PELI1, PELO, PERP, PHLDA1, PHYH, PIEZO2, PIK3C2B, PIK3IP1, PIR, PLAC8, PLCL2, PLN, PLPPR4, PLXNC1, PNRC1,
POGLUT2, POSTN, POU2AF1, PPIC, PPL, PRKACB, PRKAR1A, PRKCD, PSD3, RAB9A, RAD23B, RELN, RGS1, RGS5, RND3, RNF167, ROBO1, RTN2, S100A11, SAMSN1, SCD, SELPLG, SEPHS2, SERPINA1, SERPINB2,
SFRP4, SGK1, SHOX2, SIAH2, SLC19A2, SLC25A4, SLIT2, SORBS2, SPINT1, SPRR3, SPTSSA, SQLE, STIMATE, STUB1, SYBU, TBC1D8, TCIM, TGFBI, THBS1, THBS2, TIAM1, TIPARP, TM7SF2, TMEM165, TNFAIP3,
TNS3, TOB1, TOP2B, TPPP3, TRIM2, TSPO, TTC9, TUBB2B, TWIST1, TXN, TXNIP, UCP2, VCAN, VDR, WBP11, WEE1, WFDC2, WIPF1, WNT5B
